Set: LJP006 MCF7 3H-BMS-387032-1.11
Species: Homo sapiens
Database: Enrichr library LINCS L1000 Chem Pert
Set type: genes differentially expressed after treatment with a drug or compound
Resource: https://clue.io/

Up-regulated or higher (52):
ADD3, ARAP3, BDH2, CD93, CLGN, COMP, CP, CSRP2, DPP4, ELOVL5, EMP1, FKBP1B, G0S2, GHR, GJA1, GTF2H5, HAL, HSD11B1, HSD17B4, IFITM1, IGFBP7, ITPRID2, LIMCH1, LYN, MDFIC,
ME1, MXRA5, MXRA7, NMU, NPR3, PAN2, PENK, PIR, PLAAT3, PLAGL1, PLS3, PON2, PSPH, RAMP1, SCG5, SGCB, SLC4A4, SORD, STEAP1, TMEM45A, TMEM47, TNFAIP6, TRD, TRDV3, TSPAN13,
TSPAN8, UNC13B

Down-regulated or lower (80):
ACTG2, ATF3, BAMBI, BHLHE40, C14orf132, CAMK2N1, CCNF, CCR7, CDC25A, CDKN1B, CEBPA, CHGB, CREB1, CXCL13, CYP1B1, DDIT4, DNAJB1, DUSP5, EEIG1, EGR1, EIF5, FASTKD5, FOXO1, FZD7, GATA3,
GEM, GNAS, GPATCH8, HOXA5, ID3, IER2, IER3, IER5, IGF1R, JADE2, JAG1, JMJD6, JUNB, KLF4, KRT7, LTF, MAFF, MBNL2, MCL1, MYC, NET1, NFIL3, NFKBIA, NOL11, NR4A2,
NRIP1, PDGFA, PIK3R1, PRDM2, PRR15L, PTPRO, RHOB, RND3, RPP38, RRS1, RXRA, S100A6, SESN1, SGK1, SIK1, SINHCAF, STC2, SUV39H1, TFAP2C, TGIF1, TIMM9, TIPARP, TOB1, TSKU, WEE1,
XIST, ZFAND5, ZFP36, ZFP36L2, ZHX2
